MYC KD MOUSE GSE30323 CREEDSID GENE 2609 UP
Mus musculus (genes given as human orthologs), ChEA3 benchmark signatures

Content: genes that go up after a single transcription factor is knocked out, knocked down or overexpressed (GEO study)

Genes (255):
ABCA1, ABCA7, ABCB4, ABHD3, ABI3BP, ACKR3, ACTN3, ADAM23, ADAMTS9, ADGRD1, ADGRG2, AGTR1, ALDH6A1, ALPL, ANKRD42, AOC3, AOX1, APPL2, ARHGAP18, ARHGAP20, ARTN, ATG16L2, BICC1, BMP4, BRINP3,
BSCL2, C1QTNF1, C4B, CALHM5, CALHM6, CCL8, CCN5, CD36, CDHR1, CDK19, CDO1, CEBPA, CERK, CFAP144P1, CIRBP, CLDN15, COL14A1, COL18A1, COL4A2, COL6A1, COL6A2, CRLF2, CSGALNACT1, CYGB, CYP26B1,
DAGLB, DBP, DDT, DKK3, DNAAF4, DNAJC12, EDNRB, EFS, EHHADH, EMB, EMILIN2, ENPEP, ENPP5, EPHB6, ESR1, FAM13C, FAM229B, FBXL16, FBXO2, FGFRL1, FITM2, FMOD, FOXC1, FUOM, FZD1,
GALNT9, GCLM, GDA, GFPT2, GGT5, GINM1, GJB5, GLDC, GNPDA1, GPAT3, GPNMB, GPR39, GPRC5B, GREB1, GSTA4, GSTM4, GSTT1, HEG1, HIGD1C, HMOX1, HNRNPH3, HOXB5, HTRA4, IDH1, IFIT3,
IFT70B, IGDCC4, IGF2BP1, IGFBP3, IGFBP5, IL33, IL36R, INHA, IRAK3, ISL1, JMJD8, KHK, KLF2, KLHL29, LBP, LDHB, LHX2, LPL, LRG1, LRIG3, LRP11, LRRCC1, LRRN4CL, LZTR1, MAGI2,
MAL, MANBA, MBP, MEDAG, MEST, METTL24, MFSD12, MMP11, MMP19, MN1, MPPED2, MTERF2, MYO18A, MYRF, N4BP2L1, NAP1L5, NAT8, NAV1, NBEA, NHLRC3, NIBAN1, NINL, NOTCH3, NPR3, NRBP2,
OGN, OLFML3, OSTM1, PAQR4, PARM1, PDE5A, PDE8A, PDGFRA, PERP, PHYH, PIK3IP1, PINK1, PLEKHG6, PLIN4, PLPP3, PLTP, PLXND1, PMP22, POGK, PPFIA2, PPL, PPM1H, PPP1R3C, PRELP, PRICKLE2,
PRKAG3, RAB29, RARRES1, RASA3, RASL11A, RASL11B, RASL12, RBBP9, RBM43, RECK, RGCC, RND2, RNF125, RNF167, RORB, RRAS2, RSPH9, RTN4RL1, RTN4RL2, S100A13, SATB1, SBSN, SCARA5, SCEL, SCG2,
SELENOP, SEMA3C, SERPINB9, SESN1, SFRP1, SFT2D2, SLC10A6, SLC18B1, SLC24A3, SLC37A2, SLC45A3, SLC67A2, SLCO2A1, SMARCC2, SMIM1, SMOC1, SNED1, SORCS1, SOWAHC, SPARCL1, SPHK1, SRPX2, STAC2, SULF2, SUOX,
SYCE2, SYNPO, TAP2, TCEA3, TCP11L2, TCTA, TDRP, TFPI, THBD, THBS2, TIMP3, TLE2, TLR1, TM2D2, TMC6, TMEM140, TMEM158, TMEM178A, TMEM223, TMEM53, TMEM86A, TNXB, UGT1A10, UHRF2, VDR,
VEGFD, VNN1, WIF1, WNK4, XDH
